Experiment: DDIT3 MUT MOUSE GSE2082 CREEDSID GENE 899 UP
Species: Mus musculus (genes given as human orthologs)
Database: ChEA3 benchmark signatures
Content: genes that go up after a single transcription factor is knocked out, knocked down or overexpressed (GEO study)

Genes (384):
CTNNB1, GNB2, TNPO2, CHPF, IARS1, ATP6V0D1, CALM3, ACTG2, SLC7A5, MYH9, PRAF2, RNF19B, ZNHIT1, CRTAP, NAPA, PRKAR1A, SEPTIN7, QDPR, RNF149, GOLPH3, DNAAF10, LOX, CTSD, ARHGDIA, RNF4,
RXRB, PSMA3, TFPI2, ANP32B, TESK1, RNASEK, SELENOT, PTP4A2, GCSH, JUND, PCK2, CORO1C, CKAP4, CYB5R3, SKI, NUPR1, TSPO, AAMP, TSLIG3A, SLC66A3, FSTL1, INPP5A, HNRNPL, TLL1, CSTB,
CLIC4, ARF5, PLIN2, CRIPT, JPT1, OXCT1, SCAMP3, ARMCX2, HDLBP, RNF10, SLC12A4, ANXA8, U2AF2, ATP6V1D, SPSB1, RNF181, RBMS1, ENG, ECHS1, EGR2, CSRP2, ARPC2, GLO1, UCHL1, RCN2,
IMMP1L, LMO4, CAPNS1, IER2, ELOB, EIF1, SLC7A3, MYADM, PHLDB2, CD200, CD81, RHOB, FKBP10, ZFAND6, PLP2, COPA, MMP9, PRKCSH, H1-2, ATP6V0B, NARS1, COL4A2, UQCRC1, CCDC80, HDGF,
FADS1, PAWR, PTP4A1, JUP, CNPY2, CREB3L1, ACTN4, RRAGC, EIF6, FZD2, TUBB2A, GRINA, DDB1, MARCHF5, HSP90AB1, CTSK, TMEM14C, CAVIN1, ADAM19, LRRC58, PDIA3, SERPINH1, BASP1, ZDHHC16, BPNT2,
RHOA, IFITM3, SERPINF1, HAS2, COL5A1, ACAA2, COL7A1, NDUFV1, ITM2C, TINAGL1, EMP1, SGPL1, CXCL12, TPP1, AP2A2, CMPK1, CLPTM1, PKD2, ASNS, SPECC1, ABCG2, MSMO1, WSB2, RABAC1, PSMD8,
SLC1A4, AK1, CSNK1G2, VAMP8, MTCH1, ME1, TGFB3, H2AZ1, STAT3, MCFD2, CACUL1, CTSC, ILK, SUN2, AKT1S1, SRI, KDELR3, TMOD3, NEK7, FYRD1, MMP14, ITGA5, GPR137B, FKBP1A, LAMP1,
CDKN2B, CRLF1, ITGB5, ADGRL1, ZFPM1, PCDHGA10, GFPT2, NDUFA9, CCT4, PTMS, MARVELD1, PDHB, EIF3C, UNC50, TIMP1, GMPPB, CRIP1, CNOT12, IGFBP3, SNU13, SNAI2, CBFB, TAGLN2, TAGLN, LMNA,
CDIPT, ARPC4, SPTAN1, MT1A, LDLR, IFRD1, SMOC2, SND1, ANXA5, FSCN1, CARS1, CCND3, IGFBP2, TRIM28, RBP1, RRAGA, ACTN1, TUBB3, MAP6, RRBP1, YIPF3, TM9SF2, HERPUD1, MAGED1, KDELR1,
FBN1, LASP1, ATP6V1B2, PNRC2, COG6, TOM1, PIP4P2, DAP, NDUFA11, PSPH, ACOT7, BRK1, PGM2, SPARC, RCN1, SMIM14, KCTD10, PISD, PDCD5, PLAT, MFGE8, IFI30, SEPTIN9, GAS6, OSTC,
YTHDF1, GABARAP, ELN, SLC39A7, AP1S1, COPB2, GSK3A, C1QTNF3, SPTBN1, SEC31A, TGFB1, PRSS23, FKBP9, WDR83OS, SUMO3, CX3CL1, GAA, LRP1, PRRX2, AP2M1, PLA2G4A, AZIN1, VASP, RHOQ, PABPC1,
COL8A1, SHISA5, SEC13, EXTL3, ATP6V1A, BAG1, PRDX6, GORASP2, MPRIP, KLF6, RFLNB, P4HA2, LAMTOR1, IGF2, COL4A1, NAXE, BHLHE40, HBEGF, ATP6V1E1, AEBP1, COL3A1, H19, EEF2, SLC20A1, PTMA,
MYL12B, ANXA4, SNX6, HMGCS1, HPCAL1, CHD4, CD164, CCT7, ZNRD2, CXXC5, S100A10, EDN1, WBP1L, SMDT1, TMEM223, TM7SF3, STRAP, LTBP2, BMP1, COPZ2, CYP1B1, AP3S1, GLMP, AKIRIN2, ATP6V0C,
ATP6V1G1, BRI3, CNN2, FOS, COX17, SNX3, NCOR2, UGDH, CKB, VAPA, GPC1, PHLDA3, AKAP12, SURF4, CALM1, LARS1, DNAJC10, TSC22D1, PSAT1, NREP, CITED2, TRPC4AP, MARCHF6, AP3D1, VAMP5,
NPC2, PGK1, TXNDC5, FXYD5, MBNL1, MDFIC, BANF1, COL15A1, CDK2AP1, FLOT1, S100A11, YWHAZ, NISCH, RALBP1, MGP, PPP2R1A, RELL1, SLC35B1, TGFB1I1, MTHFD2, GARS1, NDUFS5, APP, TMEM160, P3H4,
PCOLCE, AHNAK, AKR1A1, UBAP2, F2R, CSDE1, DYNC1H1, NUDT3, LTBP1
